RALBP1
Homo sapiens, Harmonizome dataset CM4AI KOLF21J CRISPRi Gene Perturbation Atlas

ralA binding protein 1. RALBP1 plays a role in receptor-mediated endocytosis and is a downstream effector of the small GTP-binding protein RAL (see RALA; MIM 179550). Small G proteins, such as RAL, have GDP-bound inactive and GTP-bound active forms, which shift from the inactive to the active state through the action of RALGDS (MIM 601619), which in turn is activated by RAS (see HRAS; MIM 190020) (summary by Feig, 2003 [PubMed 12888294]).[supplied by OMIM, Nov 2010] (NCBI Entrez Gene Database, 10928)

Set type: gene perturbation
Association: gene-gene perturbation associations by differential expression of gene A following perturbation of gene B
Measurement: gene expression by RNA-seq

Increased expression (263):
DNAJC5G, LILRB4, SIGLEC5, EML4, GPR26, SLC9C2, UNC45B, TNFAIP6, SLC5A11, GCKR, CXCL2, BSX, SLC15A5, PAX9, SIRPB2, UCN, NPAP1, C1orf53, SLC46A3, CELF3, ERV3-1, PDYN, SLC35G5, SLC35G6, HYAL3,
TM4SF20, PTGER2, ATF3, TDRD6, PRDM1, TDO2, NR4A2, ALDH8A1, BTBD19, PODN, DHRS9, TPH1, SPDEF, CD22, ZC2HC1B, SPON2, ITIH2, LOC105378220, LCN10, LRRIQ4, CRYGB, CRYGA, TRPC5OS, PTGS2, CPLX4,
ACY3, CHRNB2, HAO2, MYL7, ISLR2, LRRD1, LRTM3, GSTT4, H1-8, DEUP1, DEFB131B, CATSPERZ, CFAP141, SPACDR, CPLANE2, H2BC21, H3-5, GNGT2, CFAP107, STPG3, ACP4, OR9H1, CSNK2A2IP, CIMIP2C, EPCIP,
FAM240C, ADAMTSL4-AS2, KIF1C-AS1, NOTCH2NLB, RAMACL, RHEX, GLYATL1B, UNC93A, GPX6, MLN, IL6, CYP3A4, LOC107986837, FCGR2B, PCDHA7, OR2A5, PRB1, WEE2, CFHR1, SIX2, LURAP1L, COG2, S100P, SBSN, MYZAP,
TMPRSS4, TREX2, KHDC1L, DYNLRB2, SYT15, CCDC42, LRRN4CL, CFAP52, WNT9B, BARX2, SPOCK2, KCNF1, TFAP2A, FNDC8, TMEM132D, FBXO47, VWA3B, RSAD2, ARHGAP26, KLK15, TTC16, TEX12, ECM1, PRSS55, ZMYND15,
PGR, CPO, SMIM22, PHOSPHO1, CFAP47, NIM1K, CLIC5, MAB21L3, BPIFB1, IGFALS, ALDH3B1, SLC6A17, F2RL2, MRAP, FAM177B, C2CD4A, F11, ZCCHC18, EXTL1, VWA7, CERKL, ALOXE3, FOXE3, EHF, CYP2A6,
SAMD5, ACKR2, MEPE, ADRA1B, GAS2L2, EIF3CL, LRRC31, CIB3, CECR2, KCNA4, AMDHD1, ADAM18, SLC36A3, APOA5, SPINT4, LOXL4, TEX29, CLEC18B, PPP1R3A, C10orf105, CD80, RBBP8NL, TMIGD3, OCM, EPO,
FGR, CACNG3, TPPP3, GFRAL, NTN3, AMN, ANKDD1A, CFAP126, APOL6, OR56B1, CLEC1A, UBD, PPEF2, INSM1, PDE4C, KCNE2, ST8SIA4, ZNF843, KCNG2, ZNF562, FAM178B, KLF9, UROD, FMNL2, PCP4L1,
IFT140, DLGAP2, B3GALT4, PHKB, DYNC1LI1, EIF3H, NDUFV1, AFMID, TIPE3, ZNF514, TGFA, LOC124902694, SPPL2A, SGCD, SORBS2, SMARCD2, ARMC3, LMOD1, FBXW8, TANK, NR6A1, CENPVL3, FGF14, FNDC3B, TMEM64,
MTIF3, ARHGEF3, IFITM3, NFKB1, PPP2CA, SNX32, TMEM170B, PKD2L2, PMS2, APH1B, APCDD1, XPNPEP3, RNF43, CEMIP, TEAD4, BCL7A, ZGPAT, DYNC2H1, ACAP1, GALNT11, ZNF44, PTPRZ1, CANX, CWC25, H3C8,
MED9, UBR4, IL3RA, ANAPC5, WIPF3, TIPARP, AFTPH, GALNT17, ZNF415, TAB2, TPK1, PLA2G4C, NCAPH

Decreased expression (116):
RNASEH2B, CDH12, SUV39H1, DEAF1, NEURL2, KRT7, RAB3D, PRR19, LENG9, AASDHPPT, CFAP58, TINF2, SKIL, FKBP11, RALBP1, PDIA3, SIRT2, TRABD2A, GPR143, SHISA2, NDUFB6, PPIB, BANF1, ZNF764, ZNF844,
VENTX, SEC61B, PRPF19, RPS10, KLHL21, COL5A1, GNPDA1, SLC7A14, LYG2, A4GALT, NRIP2, NUDT7, PON1, FMO1, EPHA5, CD70, IL6ST-DT, LHX6, TMC8, SEL1L2, ENPP3, TMEM176B, PRSS36, SEZ6, LIPT2-AS1,
PARP3, LCN15, APOBEC3G, SNAI2, FLACC1, STBD1, KLK14, AMIGO1, CBX8, SLC22A8, CRYBB3, OR10AG1, ZNF628, COL11A2, C3orf80, RUMY1, RASGRF1, TFPI, SCIMP, KLK7, ZNF808, TMEM45B, C1orf87, IRF4, NPHS1,
CALM1, MYB, REEP5, PSMB1, NUDC, PCBP4, NASP, DNA2, DDR2, PRKG2, GPRIN1, SYT10, ILDR1, UQCRQ, SVOPL, SLFN5, PRPF40A, RAB32, TSPO, ARPC4, TEF, SRP19, SPHK2, RPL11, DPP7,
DUSP3, DNAJC12, BANK1, GPR137B, PCBD1, DAB1, ATP5PO, SKIC2, ADM, RPS3A, PSMG3, ZSCAN1, GLUL, HDAC10, JCAD, NCOA6
